Set: LJP009 HEPG2 24H-GSK-1059615-3.33
Species: Homo sapiens
Database: Enrichr library LINCS L1000 Chem Pert
Set type: genes differentially expressed after treatment with a drug or compound
Resource: https://clue.io/

Up-regulated or higher (103):
ACOX2, ACTN4, AGTR1, AKR1C3, ANKRD36B, APOA1, APOD, APOE, ASAP2, BDH1, C2, CAVIN2, CCN2, CCNB1IP1, CCNG2, CDH17, CEACAM5, CEACAM6, CFTR, CHGB, CLDN3, COL18A1, CRABP2, CST1, CST4,
CTDSP2, CTSD, CXCL14, DAB2, DACH1, DDAH2, DNAJC12, DST, DUSP6, EDN1, EPS8, ERBB2, ERBB3, FABP1, FGG, FOXN3, FOXO4, GDPD5, GPR137B, GSDMB, GSN, H1-0, HSD17B11, ITGB4, JMJD1C,
JUP, KRT81, LDOC1, LGALS8, LOX, LRP10, LY75, MAGED2, MAP1B, MAP4K4, MAPKAPK2, MARCKS, MPST, MTSS1, NIPSNAP1, NOP53, NR1D2, NT5E, PCK2, PDGFD, PDZK1IP1, PKN1, PLAT, PLCB4, PLXNB2,
PROM1, PYGL, RBKS, RNASE4, SEMA3B, SLC26A2, SLC2A10, SLC7A1, SNHG32, SRC, STC1, STK39, TBC1D9B, TGFBR2, TGM2, TM4SF20, TPP1, TRAF5, TUG1, TWF2, VCAN, VGLL4, VPS13B, WNK1, WSB1,
ZBTB38, ZMYND8, ZNF91

Down-regulated or lower (70):
ACAT2, AK1, ALOX5, APOO, ARPC5L, C7, CA2, CADM1, CCNA2, CDC6, CILP, CLU, CSTA, DDIT4, DHRS2, DMXL2, EIF1AX, ENC1, FABP5, FEN1, GAL, GALNT3, GCLM, GJA1, GPM6B,
GRWD1, GYG1, HMGCS1, HOPX, HSPB8, IDH3A, IDI1, JCHAIN, KIT, KLK11, LMO4, LTF, MAL, MAOB, MAP2K3, MKNK1, MREG, MRPS2, MSMB, NKX3-1, NME5, NTRK2, ODC1, OLFM1, PGC,
PNP, PSMA1, PUDP, RAB20, RPIA, SLN, SPP1, SPRR3, SRSF2, STK17A, TCF21, TFRC, TMEM100, TRIP13, TUBB4B, UPP1, UQCRFS1, VDAC1, WDR77, XIST
